Organism: Mus musculus
Source: Enrichr library HDSigDB Mouse 2021
Set type: gene signatures collected for Huntington's disease research
Resource: https://www.hdinhd.org/

Genes (134):
Acat1, Acsm3, Ahcyl2, Ahsp, Alg10, Ankrd7, Ap1s2, Arfgef3, Atp10b, Atp12a, Atp8b3, Baiap2l1, Bbs2, Bin1, Bpnt2, C2cd4a, C2cd4b, C3, Cda, Cep112, Chrna7, Cltrn, Crebrf, Ctps2, Dbt,
Dbx2, Ddx43, Deptor, Diaph2, Echdc3, Elavl4, Elk4, Fam107a, Fam72a, Fry, Golga2, Gpc4, Grid2, Grpr, Grtp1, H3c13, Heca, Hsh2d, Htr7, Ifih1, Iqcb1, Jak1, Jpx, Kif3a, Klf8,
Klhl15, Klhl24, Klhl4, Lgi4, Lima1, Limch1, Lmod1, Lpin1, Lrig2, Lrp11, Map2k1, Mars2, Meiob, Nanog, Nhs, Ooep, Otogl, Parp12, Pccb, Pdp2, Pex6, Phka1, Phyhip, Pi15, Pik3ip1,
Pik3r1, Pim1, Pir, Pitrm1, Piwil2, Plcb1, Plp1, Pou6f2, Ppm1k, Ppp1r16b, Prkaa2, Prkcq, Ptprn, Pudp, Rbbp4, Rbbp7, Rbms2, Rcn3, Rdm1, Renbp, Reps2, Rftn2, Rnf43, Rph3al, Rsrc1,
Sec24b, Slc4a10, Slc4a8, Slc9a7, Smim24, Smn1, Spesp1, Stk3, Stk39, Syap1, Syt15, Taf4b, Tdrd7, Tec, Tmem132c, Tmem132d, Trim69, Tsix, Txlng, Uba1, Uvrag, Vldlr, Wdr72, Wwtr1, Xdh,
Xist, Xrra1, Zc3h6, Zdhhc11, Zfhx4, Zfp30, Zfx, Zp3, Zrsr2-ps1

Gene set: Genes Up-Regulated In HD109Q Vs Normal GSE124664
Study: GSE124664
